Organism: Homo sapiens
Source: Enrichr library Sciplex Drug Perturbation Signatures 2025
Set type: genes differentially expressed after treatment with a drug or compound
Resource: https://jaspar.elixir.no/

Up-regulated or higher (498):
PGCKA1 GPRC5A DNPEP PCYOX1 DPP9 GDNF PARP14 PRKG1 FZR1 FRMD5 GGT7 SEZ6L2 CDC42SE1 SQSTM1 ZNF730 CACNG4 LMNB2 BAG3 SRP14 PHTF2 RBL2 DNMBP HDAC8 NRG3 NEMF
SLC39A6 NR1D2 PTPRJ DDI2 DYNC2H1 SCAMP1 RPL37A ZNF821 KRT19 SFXN2 STAU1 ATP6AP1 GPC6 CSTPP1 ATP6AP2 SEMA3F TBC1D12 GSTM3 GNS CCDC47 RGS6 SCUBE2 TBC1D5 ST7L AIF1L
ARHGDIA BRAF SEL1L DAD1 FHIT HSPB1 DTNA PRUNE1 CSNK1D TAPBP SLC38A2 CTSD SCARB2 H2BC5 TCF3 MYOF H4C8 PTTG1IP KRT18 SPTSSB MLPH DSCAM ZNF804B CCN5 SPG7
SREBF1 SAMD12 KDELR1 NUCB1 CTNND2 REST TSR1 MAST2 CLU OSTM1 WWOX ICA1 NF2 PPM1D TESK2 RAPH1 ELAC2 HNRNPLL UGDH CNOT10 EPS15 RTN3 CLDN7 PCED1B NDUFS1
ROCK2 ABCA5 BAG1 LPCAT1 PCDHB16 PRDX1 KHSRP ZKSCAN1 ERBB3 CTSH COL21A1 STAT5B LMAN2 PLEKHA7 KAZN STC2 MGAT4A ERMP1 UNC13B EXOC6B GOLPH3 RNF150 LARS1 RAB31 DRAM1
ALCAM HOOK3 TMEM135 UQCRC2 ELOF1 CRYBG1 SIAH2 FDPS SSH1 TOM1L2 ATRX PARD3B LGALS3 ADAMTS19 FAM107B ZNRF1 KRT8 NARS1 TRAM2 RPL30 LMBR1 TUBGCP2 LRCH3 MRPL3 SIPA1L3
PGR CDPF1 MEIS1 TM9SF2 WASHC4 PREX1 AHCYL1 INHBA JUP ZDHHC7 DYNLL2 USP32 KDM4B ARID2 COX7C H3C4 SP100 STC1 ACTR2 PURA FXYD3 RAD23B UBE2H DCLK1 ABI1
IMP4 APPBP2 KLHL22 PNKD HERC1 PRSS8 ABHD2 EGFL7 DNASE2 NR3C1 TLK2 PDE7A PFN1 UST MALRD1 VPS8 DCP2 COP1 FLII PRKCA DCAF6 ISOC1 JAK1 RDX PPP1R13B
DCDC2 TBC1D9 MCU SGCG MECOM QPRT EPCAM TMED4 PIK3CB TMEM165 PARD6B BABAM2 GATA3 RASGEF1B MAP3K7 ATP2C2 SPINT1 MAPK10 ARHGEF26 NEDD4L RUSC2 CRACD RPL13A RPS9 CYB561
INVS ATP5F1B EEIG1 NAGK COBLL1 CAAP1 ABHD17C GFM2 MZT2B CNKSR3 DCAF4 GNB1 HIVEP3 REV3L MYL6 STIM1 FAM13B TSC22D2 ESR1 PKP4 SOBP PLOD2 MACF1 PTEN KIF1B
BBS4 ZSWIM6 AGPAT3 GULP1 NR2C1 ARSD NPNT RPL7L1 ZIC1 RAB11FIP1 GATAD2B PHPT1 MBOAT2 DNAJC16 STON2 SSH2 PJA2 S100A6 HAUS1 TMPRSS4 NAV1 MAGED2 HMCN1 ERC1 ARMC9
RPL28 NCOR1 RACK1 NRCAM PTPN14 ADCY1 SYT7 LGR4 PAWR DCBLD2 PIGM NECAB1 LARGE1 HACD2 CLN8 UGCG CD81 STX16 TPBG RABGAP1 STXBP4 SYNGR2 SLC38A9 PTMS RPLP2
KMT2C XRCC5 RPL35A TOB1 AAK1 LGALS3BP SPART DEAF1 EEF1A2 TOR1A PDCD4 APLP2 ABCA12 IQCB1 PGRMC1 AMBRA1 MADD RPS15 GTF2IRD2B CMYA5 RPS5 WDR59 TCEAL4 BCAP31 RPLP0
CTNNA3 IGFBP4 AOPEP ZSWIM5 SEPTIN7 SCFD2 PICALM PRKD2 SDF4 PHACTR4 BBLN TTLL12 NCOA7 ADRM1 DNAJC10 FBXL17 KLF12 STARD13 SRGAP1 RUFY2 RPL18A NIN MAN2B1 B3GALNT1 CUX1
CNNM4 GNAS MGST1 FREM2 FARP2 ATXN1 RAB29 BLVRB ACVR2B PRDX3 LGALS12 MMP16 SPOPL NKTR NABP2 TBX2 FTL FAF2 HSP90B1 MSI2 KIF5B DEPTOR TOM1L1 GUSB ABCC5
CDSN DHCR7 UBE3C PPIC TSC22D1 KLHL8 ACAD10 ARHGAP24 CLOCK RNF43 FBP1 USP42 MORF4L2 SMURF2 LRRC28 EPC1 MMAB PHGDH WIPF1 ANKRD46 SLC7A6 ITGB5 TCEA1 MROH1 ATP2A2
TUFM COX6C MYL12B MCCC2 METTL22 RPS27L ATP2B4 SULT2B1 DUSP16 GSK3B COPE MUL1 CLEC2D PDSS2 VIRMA ARL6IP5 FKBP9 PDE4C TMC4 NUCB2 H2AC6 RBBP8 BCAS3 FBXW11 TRIP12
PTBP2 CRABP2 VPS45 TMED8 UBP1 CSK ASAP1 SREBF2 TFAP2A ATP5F1E KIDINS220 ACSS3 SIK3 POLR2A SAMD4A TMEM117 N4BP2L2 NXNL2 DPY19L3 DTNB CST3 XBP1 PNPLA8 ARFGAP3 CMTR1
SLC7A2 NR2C2 TENM3 ELP2 HEXA TPD52L1 CLDN3 KMT2E MTDH MACROD2 MAPKAPK2 PLCXD3 GIGYF2 ATRNL1 KANK1 BCAS1 BASP1 PAXBP1 RPL26 DST FAM162A FAU ARL15 XPO5 EIF2AK3
RNF223 NFE2L1 USP54 PITPNC1 PTK2 TMEM87B GNB2 TRAPPC9 SYNJ2BP RNF139 ALAD FARSA SETD2 IFI6 CEMIP2 TANC1 RPL27 NPC1 TAX1BP1 MYL12A WNK1 LYPD6 ANXA9

Down-regulated or lower (498):
ACAP2 ACSL3 ACTN1 ACTN4 ADIPOR2 ADNP AGAP1 AGO2 AHNAK AK1 AKAP13 ALG8 ANKIB1 ANKRD11 ANKRD28 ANKS1B AP1G1 AP2M1 AP3B1 APBB2 APOD AREG ARHGAP11B ARHGAP32 ARID1A
ARID1B ARID4B ARID5B ARIH1 ASH1L ASPM ATAD2 ATAD2B ATL3 ATP1A4 ATP2B1 ATP8A2 ATXN2L AVL9 AZIN1 B4GALT1 BARD1 BAZ1B BCL9L BLTP2 BMP7 BMPR2 BOD1L1 BPTF BRCA2
BRD4 BRIP1 BTAF1 BTBD7 BTRC CAMKMT CAMTA1 CAPZB CARMIL1 CASK CASZ1 CBX3 CBX5 CCND1 CCNK CCT3 CD63 CDC42BPB CDK13 CDK5RAP2 CENPB CENPE CENPP CFAP44 CHCHD2
CHCHD3 CHD8 CHD9 CLEC16A CMIP COL4A5 CPA6 CSDE1 CSNK1A1 CSNK2A2 CTBP2 CUL3 CYBA DAAM1 DCAF7 DDX56 DENND1A DERL1 DFFA DHX9 DIP2C DLG5 DLGAP3 DNAJC5 DNM2
DOP1B DSPP DYNC1H1 EEF2 EEFSEC EID1 EIF2S1 EIF4E EIF5 ELF2 EMCN EMP2 ENO1 EP400 ERBIN ESRP1 EVL EXOC4 FAF1 FAM20B FAM222B FARS2 FBXL18 FBXO34 FGF13
FKBP15 FNDC3B FOXK1 FOXP1 FUBP1 FUS G3BP1 GAPDH GAREM1 GCN1 GFRA1 GID8 GINM1 GLE1 GLYR1 GOLGA4 GPHN GREB1 GRHL2 GSE1 GTF2I GTF2IRD1 H2AX H3-3B HACD3
HDGFL3 HEATR6 HECTD4 HECW2 HELLS HIVEP1 HLCS HMGN1 HNRNPD HNRNPR HNRNPU HOMER2 HS6ST3 HSP90AA1 HSP90AB1 HSPA4 HSPD1 IDH2 IGF1R IMMP2L INPP4B INTS2 IPO9 IQANK1 IQGAP1
ISG20L2 ITGA2 ITGB4 ITM2B JMJD1C JPT1 KAT6B KATNIP KDM3B KDM6A KMT5B KPNA3 KRT80 KTN1 LARP1 LDHA LDLRAD4 LIN52 LLGL2 LMNA LOC112694756 LRCH1 LRIG1 LRP1B LRP8
LRRFIP1 LSR LUC7L MACROD1 MAML3 MAN2C1 MAP3K20 MAP4K4 MAPK6 MARCHF1 MARCHF6 MARCKS MAU2 MBD5 MCM4 METTL2A MKI67 MLLT3 MON2 MREG MRPL4 MRPS34 MRTFA MSH6 MTCL2
MTHFD1 MTHFD1L MYH9 MYO1B MYO6 NAA15 NAP1L1 NARS2 NAV2 NBEAL1 NCKAP1 NCOA3 NDUFAF6 NEBL NECTIN2 NEO1 NFIB NIBAN2 NLN NOS1AP NPLOC4 NPM1 NR2F2 NSD3 NT5C2
NT5DC1 NUCKS1 NUMA1 NUP58 NVL OAZ1 ODF2 OGA ORC5 OSBPL10 OSBPL1A OXR1 PA2G4 PABPC1 PACSIN2 PAN3 PARN PBX1 PBX3 PCSK6 PDE8A PDXK PEBP1 PI4KA PIAS1
PIP4K2A PKM PKN2 PLCB1 PLCG1 PLEC PLK1 PMEPA1 PODXL POLA1 POLE2 POTEF PPM1G PPP2R2D PPP6R2 PPP6R3 PRC1 PRICKLE2 PRKAR1B PRKDC PRKRIP1 PROC PRPF6 PRR11 PRRC2B
PRRC2C PSMA7 PSMF1 PTBP3 PTDSS1 PTGES3 PTP4A2 PTPRE PTPRK QKI RAB7A RAD51B RAP1B RASSF3 RASSF8 RBFOX2 RBM25 RCC2 RCOR1 RERE REV1 REXO2 RGS3 RHOA RILPL1
RNASE1 RNF115 RNF216 RNF24 RNF38 ROBO1 RPL12 RPL15 RPL32 RPL7A RPLP1 RPS18 RPS2 RPS21 RPS3 RPS6 RPS6KA3 RRM2 RSF1 RSL1D1 RSRC1 RTN4 RUNX1 RXRA SACK1B
SAPCD2 SBNO1 SCD5 SCMH1 SDK1 SEC16A SEC31A SEMA3C SEMA4B SENP6 SEPTIN9 SERINC5 SERPINA3 SETX SFMBT2 SFSWAP SH3RF1 SHANK2 SHROOM2 SIDT1 SIL1 SIN3A SIPA1L1 SLC1A5 SLC25A2
SLC25A25 SLC35E1 SLC4A7 SLC6A4 SLMAP SLTM SMAD3 SMARCA4 SMARCC1 SMC4 SMCHD1 SMG1 SMG7 SMYD3 SNRNP200 SOX4 SPIDR SPIRE1 SPRED2 SPTLC2 SRGAP2 SRRM2 SSR1 ST8SIA6 STRN
STX17 SUCO SULF2 SUMF1 SUMO2 SUPT16H SYNCRIP SYNE2 SYPL1 SYTL2 TACC1 TAF2 TAF4 TASOR2 TATDN1 TBCD TBL1X TCF7L2 TET2 TFF1 THBS1 THRB THSD4 TIAM1 TLE1
TMCC1 TMED9 TMEM150C TMEM184C TMOD3 TMPO TMSB10 TNPO1 TNPO3 TOP1 TOP2A TPI1 TPM4 TPT1 TRA2A TRAP1 TRIM25 TRIM33 TRIM37 TRIP11 TRPS1 TTC8 TTF2 TUBA1B TUBB
TUBD1 TUBGCP4 UBA52 UBAP2 UBE2K UBE3A UBE4A UBR3 USF3 USP37 USP4 USP6NL USP8 USP9X VAPB VARS1 VAV2 VAV3 VCP VKORC1L1 VMP1 VPS13B VTI1A WASHC5 WDR45
WWC1 WWP1 XPO1 XRCC3 XYLB XYLT1 YLPM1 YWHAB YWHAE YY1 ZBTB7A ZC3H13 ZER1 ZFAND3 ZFAND6 ZFHX3 ZNF106 ZNF107 ZNF277 ZNF292 ZNF518A ZNF638 ZNF644

Set: MCF7 NINTEDANIB 100NM 24H
